# CPC006 HT29 6H-BRD-A36630025-0.35

Organism: Homo sapiens
Source: Enrichr library LINCS L1000 Chem Pert
Set type: genes differentially expressed after treatment with a drug or compound
Resource: https://clue.io/

Up-regulated or higher (21):
ACAT2, ACTC1, ACTG1, AGER, ANO10, ANXA11, CYP2A7, DDX28, DENND3, DHX30, EIF5B, FOLH1, GUCY1B1, HSPH1, MBTPS1, NR0B1, PRX, RTN3, TASOR, TM9SF3, VEGFA

Down-regulated or lower (71):
- ABCA6 (ATP binding cassette subfamily A member 6)
- ABCC8 (ATP binding cassette subfamily C member 8)
- ADRB3 (adrenoceptor beta 3)
- AGK (acylglycerol kinase)
- AKIRIN2-AS1
- AKR1A1 (aldo-keto reductase family 1 member A1)
- AKR1C1 (aldo-keto reductase family 1 member C1)
- AP3S2 (adaptor related protein complex 3 subunit sigma 2)
- APEH (acylaminoacyl-peptide hydrolase)
- APOC1 (apolipoprotein C1)
- ARHGAP25 (Rho GTPase activating protein 25)
- ASB1 (ankyrin repeat and SOCS box containing 1)
- ASIC2 (acid sensing ion channel subunit 2)
- ASMTL (acetylserotonin O-methyltransferase like)
- ATG12 (autophagy related 12)
- ATP5MJ (ATP synthase membrane subunit j)
- BBS9 (Bardet-Biedl syndrome 9)
- BNC2 (basonuclin zinc finger protein 2)
- BTN3A1 (butyrophilin subfamily 3 member A1)
- CACNA1I (calcium voltage-gated channel subunit alpha1 I)
- CACNB1 (calcium voltage-gated channel auxiliary subunit beta 1)
- CAMK2B (calcium/calmodulin dependent protein kinase II beta)
- CAPNS1 (calpain small subunit 1)
- CAPRIN1 (cell cycle associated protein 1)
- CASP10 (caspase 10)
- CD84 (CD84 molecule)
- CDR1 (cerebellar degeneration related 1)
- CIB2 (calcium and integrin binding family member 2)
- CLN3 (CLN3 lysosomal/endosomal transmembrane protein, battenin)
- COMT (catechol-O-methyltransferase)
- COQ8A (coenzyme Q8A)
- COX7A2 (cytochrome c oxidase subunit 7A2)
- CRB1 (crumbs cell polarity complex component 1)
- CREB1 (cAMP responsive element binding protein 1)
- CRHR1 (corticotropin releasing hormone receptor 1)
- DAXX (death domain associated protein)
- DBP (D-box binding PAR bZIP transcription factor)
- DDR2 (discoidin domain receptor tyrosine kinase 2)
- EFCAB11 (EF-hand calcium binding domain 11)
- EGR1 (early growth response 1)
- EID1 (EP300 interacting inhibitor of differentiation 1)
- EIF2B3 (eukaryotic translation initiation factor 2B subunit gamma)
- EPAS1 (endothelial PAS domain protein 1)
- FDFT1 (farnesyl-diphosphate farnesyltransferase 1)
- FTSJ1 (FtsJ RNA 2'-O-methyltransferase 1)
- GABRA4 (gamma-aminobutyric acid type A receptor subunit alpha4)
- GAR1 (GAR1 ribonucleoprotein)
- GATA2 (GATA binding protein 2)
- GFPT1 (glutamine--fructose-6-phosphate transaminase 1)
- GPATCH3 (G-patch domain containing 3)
- GRIN1 (glutamate ionotropic receptor NMDA type subunit 1)
- HFE (homeostatic iron regulator)
- HIRA (histone cell cycle regulator)
- HROB (homologous recombination factor with OB-fold)
- ILK (integrin linked kinase)
- ITGB5 (integrin subunit beta 5)
- MYO10 (myosin X)
- NPRL2 (NPR2 like, GATOR1 complex subunit)
- NUP62 (nucleoporin 62)
- OXCT1 (3-oxoacid CoA-transferase 1)
- PCM1 (pericentriolar material 1)
- PDHX (pyruvate dehydrogenase complex component X)
- PRUNE1 (prune exopolyphosphatase 1)
- PSMD10 (proteasome 26S subunit, non-ATPase 10)
- PUM2 (pumilio RNA binding family member 2)
- RPN1 (ribophorin I)
- S100A13 (S100 calcium binding protein A13)
- SMNDC1 (survival motor neuron domain containing 1)
- TFDP1 (transcription factor Dp-1)
- TMCO1 (transmembrane and coiled-coil domains 1)
- YKT6 (YKT6 vesicular SNARE protein)
